Organism: Homo sapiens
Source: Harmonizome dataset Carcinogenome Chemical Perturbation Carcinogenicity Signatures
Set type: small molecule perturbation
Association: gene-small molecule perturbation associations by differential expression of gene following small molecule perturbation
Measurement: gene expression by L1000 assay

Increased expression (19):
- KCNK1 (potassium two pore domain channel subfamily K member 1)
- SSBP2 (single stranded DNA binding protein 2)
- PRR15L (proline rich 15 like)
- LCN2 (lipocalin 2)
- NR3C1 (nuclear receptor subfamily 3 group C member 1)
- UBQLN2 (ubiquilin 2)
- E2F2 (E2F transcription factor 2)
- TREM1 (triggering receptor expressed on myeloid cells 1)
- MAP7 (microtubule associated protein 7)
- HOXA10 (homeobox A10)
- CNPY3 (canopy FGF signaling regulator 3)
- CDPF1 (cysteine rich DPF motif domain containing 1)
- CIAO3 (cytosolic iron-sulfur assembly component 3)
- DDB2 (damage specific DNA binding protein 2)
- SNAP25 (synaptosome associated protein 25)
- CEMIP2 (cell migration inducing hyaluronidase 2)
- IER3 (immediate early response 3)
- EZH2 (enhancer of zeste 2 polycomb repressive complex 2 subunit)
- PEX11A (peroxisomal biogenesis factor 11 alpha)

Decreased expression (17):
CCNB2, HMGCS1, GNAS, SLC25A13, IARS2, VAT1, PCNA, ADI1, TXNDC9, NGRN, C2CD5, ISOC1, HMGCR, PRCP, MSMO1, ZNF586, PROS1

Gene set: CRCGN013_HEPG2_24H:I18
1,4-dimethyl-5h-pyrido[4,3-b]indol-3-amine acetate 0.64 um perturbation at 24 h in HEPG2 (Carcinogenome)
